Set: A549 ENMD-2076 L-TARTARIC ACID 10NM 24H
Species: Homo sapiens
Database: Enrichr library Sciplex Drug Perturbation Signatures 2025
Set type: genes differentially expressed after treatment with a drug or compound
Resource: https://jaspar.elixir.no/

Up-regulated or higher (500):
AAK1 AAR2 ABHD12 ABL1 ABLIM1 ABTB3 ACACA ACSL3 ACSS2 ACTN4 ACVR2A ADAM9 ADCY8 ADD1 AFG2A AGMO AGPAT3 AKR1B1 AKR1B10 AKR1C1 ALDH1A1 ALDH3A1 ALG8 ANKH ANXA2
APTX ARFGEF2 ARHGAP12 ARHGAP18 ARHGAP24 ARRB1 ASRGL1 ATAD2B ATP1B1 ATP5F1A ATP5MF ATP6V1A AUP1 B4GALT1 BASP1 BCL2L1 BICD1 BMPR2 BRK1 BRPF3 BSG BUD23 C5 CACUL1 CADM2
CALD1 CALR CAMK1D CAMKMT CAMSAP2 CAPN1 CAPN12 CAPN2 CAV1 CCDC47 CCNT1 CCT7 CD320 CD59 CD81 CDC42BPA CDC42BPB CDC50A CDK6 CDPF1 CEACAM6 CELSR1 CENPK CEP128 CEP78
CFAP44 CHCHD3 CHD3 CHD9 CHMP2B CHORDC1 CLASP1 CLDN2 CLEC16A CLIC1 CLIP2 CLPTM1 CNNM1 CNOT1 CNOT2 COPA COX6A1 COX6B1 COX8A COXFA4 CPEB2 CSAD CST1 CTSD CUL5
CUX1 CXXC5 CYB561 CYBA CYP2S1 DCTN1 DENND4C DGCR2 DHX8 DIDO1 DLG1 DLGAP5 DNAJC22 DNM3 DOCK10 DOCK4 DST DSTN DUSP5 EEF2 EGFR EIF3I EIF4A3 EIF4G3 ELP3
EMC10 EMP2 ENO1 EPHX1 ERC1 ERGIC3 ESD EXT2 FADS2 FANCD2 FARSA FBLIM1 FBXL17 FBXO11 FCHSD2 FDPS FGD6 FHL2 FIGN FLII FLNA FMN1 FMO5 FOXM1 FRMD3
FTH1 FTL FXR1 FXYD5 FXYD6-FXYD2 GALNT1 GAN GAPDH GART GATD1 GINS1 GNG12 GPAA1 GPC6 GPR135 GPRC5A GPS1 GPX2 GRAMD1B GRIN2B GRK6 GSPT1 GYS1 HACD2 HAGH
HDLBP HERC4 HFE HIF1A HIP1 HM13 HMGA1 HMGB1 HMOX1 HNRNPUL1 HSDL2 HSPA1A HSPA5 HSPB1 HSPD1 IDI1 IFFO2 IFT54 IFT74 IGF2BP3 IGFBP4 IGSF1 IKBKB ILKAP INO80D
INTS2 IQGAP1 IQGAP2 IRAK2 ITGA3 ITGB3BP ITGB5 JMJD1C KANK1 KCNAB2 KIDINS220 KIF2A KIRREL3 KMT2C KRT18 KRT7 KRT8 KRT81 KTN1 LAMTOR2 LANCL1 LCLAT1 LMBR1 LOC112694756 LONRF2
LOXL2 LRP10 LRP11 LRRFIP1 LURAP1L LUZP1 MACROD2 MAP3K1 MAPK1 MARK3 MBD4 MBNL2 MBTPS2 MCM8 MDFIC MED13 MFGE8 MFHAS1 MGA MRPL13 MRPS34 MRS2 MRTFA MSL2 MSN
MTHFD1 MUL1 MYOF MZT2A NAPEPLD NARS2 NAT10 NCAPG2 NCOR2 NDUFS1 NEB NOPCHAP1 NQO1 NR2F6 NRAS NRCAM NTN4 NUAK1 NUCKS1 NUP93 OAZ1 OPA3 OPN3 P4HB PABPC1
PANK1 PARN PCDHB16 PCNX4 PCSK7 PDE3A PDE4B PDLIM1 PDLIM5 PELP1 PFN1 PGM2L1 PGRMC1 PHF14 PHGDH PHLDB2 PHTF2 PIEZO1 PIGF PITPNM2 PKM PLCE1 PLD3 PLEC PLPP1
PLS3 PMEPA1 PNPLA6 PNPT1 POLR1D POLR2L PON2 PON3 POTEF PPP1R9A PPP3CB PPP4R3A PRDX1 PRELID1 PRKAR1B PRKD3 PRKRIP1 PROCR PSMD1 PTDSS2 PTMS PTOV1 PTPN12 PUM3 RAB10
RAB11FIP1 RAB33B RAPH1 RASAL2 RASSF6 RBBP7 RBM47 RBM6 RDH11 RDX RECQL REEP5 RELCH RFX3 RHOC RLF RNFT2 RPAIN RPL10A RPL12 RPL13A RPL18 RPL19 RPL30 RPL32
RPL37A RPL8 RPS15 RPS25 RPS4X RPS5 RPS7 RPS9 RRBP1 RRM2B RSF1 RTN3 RTN4 RYBP S100A4 S100A6 SCD SCMH1 SCYL3 SDC1 SEC14L1 SEC23A SEPHS2 SEPTIN7 SERBP1
SERP1 SERPINB1 SERPINE1 SETX SFTPA2 SFXN5 SGPP1 SH3PXD2B SHISA5 SHKBP1 SIAH1 SIDT1 SIPA1L3 SLC12A2 SLC16A1 SLC25A12 SLC25A17 SLC25A21 SLC2A13 SLC35F3 SLC7A11 SLF2 SMARCA1 SMG6 SMYD3
SND1 SNRPD2 SNTB2 SNU13 SNX13 SOAT1 SOD1 SORT1 SPAG1 SPAG9 SPAST SPECC1 SPG11 SPIDR SPNS1 SPPL3 SPTBN1 SRSF4 SSH1 SSR4 ST3GAL2 STAG2 STXBP4 SUGP1 SUMF2
SUPT6H SUZ12 SYNJ2 SYTL2 SYTL4 TAX1BP1 TAX1BP3 TBC1D9B TBCD TECPR1 TFDP2 TGFBR3 TLK2 TM4SF1 TM4SF20 TM7SF3 TMBIM6 TMCO1 TMED3 TMEM109 TMEM248 TMEM97 TMPO TMX1 TNFRSF1A
TNFRSF21 TNFSF15 TOB1 TOP3A TPM3 TRAM1 TRAPPC9 TRIM37 TRIM56 TRIP11 TRNP1 TSC1 TSKU TSPAN3 TTC1 TTYH3 TUFM TUG1 TYW1B UACA UBE2G1 UBL4A UBR3 UBR5 UGDH
UGGT1 UGGT2 UHRF2 UNC13B URB1 USO1 USP22 USP53 WAPL WARS1 WDFY2 WDR62 WNK1 WWTR1 YDJC YWHAB ZBTB44 ZBTB7A ZDHHC9 ZFR ZMYM4 ZMYND8 ZNF143 ZNF678 ZRANB1

Down-regulated or lower (500):
SUMF1, MDM4, ERICH1, PIK3CB, NR4A1, HSP90AB1, ADAMTS10, PCCA, KIF18B, CANX, RAB11FIP3, KCNT2, GRAMD1A, DOP1B, ANXA4, PUM1, PTPRJ, BLTP1, MAML3, THOC2, MSRB3, SFSWAP, BRAF, NPAS2, PCED1B,
ARHGAP5, EXOC6, LIMS1, VDAC2, SF3B1, HNRNPL, EHBP1, VOPP1, SKIC3, CENPE, FANCL, RAB3GAP2, ZNF618, METTL16, KCTD1, AKAP12, GPCPD1, PPP1R21, TANK, KYNU, NIPBL, MAP7, ILF3, CFDP1, RALY,
ABCC3, SNRNP70, PLCB4, EARS2, CELF1, SPATS2, TASOR2, MYO1E, VWA8, FN1, CDK13, VPS13C, MKI67, FAM219A, EPC2, PTGES3, SCN9A, TTC28, SHLD2, HERC1, GFPT1, ZFAND6, UBA2, PCDH9, R3HDM1,
CLU, MBOAT7, EML4, ACTN1, TACC2, CEP170, ANP32B, SIMC1, EZR, MLLT3, ADGRG6, DDX56, GNE, PPFIA1, USP36, GMPS, PRC1, CDC27, PIP5K1A, OGA, NKTR, FOXN2, GLIS3, SYMPK, SLC39A11,
TRERF1, RBM39, MUC5B, DCBLD2, BTRC, NEK7, ANKRD17, PDE4D, RIN2, LYPLA1, PUS7, COPB1, RPS3, KPNA4, PKN2, AGK, HNRNPA2B1, MARCHF6, MEGF9, SMARCC1, ARL15, REV3L, HNRNPU, MYDGF, GABRB3,
CNTNAP3, BICC1, FAF1, ARIH1, NCOA2, YAF2, NIN, RAB31, IL18, ATP2A2, ABCC2, TET3, PHF21A, TBX18, YWHAZ, RPS19, RNF130, SPIRE1, CEMIP2, PHIP, ALDH3A2, DUSP4, KANSL1, ZNF367, TAF1,
TASP1, FILIP1, TBC1D5, RAI14, QRICH1, TCF25, SPRED1, CERT1, GRB14, ARPC2, PAPPA, RBPMS, ST3GAL3, LUC7L3, ANAPC10, MARCHF7, PREPL, TRIM16, SNAP25, VPS13A, HNRNPF, SCAF8, YAP1, EXT1, SLC23A1,
CMSS1, TLK1, PTK2, ZNRF1, FGB, NBEA, CDK19, TNFRSF10B, CALM1, LRPPRC, ZNF652, EP300, INO80, GALNT15, PHC3, TUBA1C, AGO3, SMAD3, LAMB1, GGNBP2, RREB1, TSC2, USP3, AGPAT2, PKP4,
ZMYM2, ERRFI1, MBTD1, CAPZB, UNK, FAM168B, MSI2, DIS3L2, TBC1D22A, XPR1, BRD10, PDSS2, AKAP13, TSPAN14, TXNRD1, ANAPC16, CCAR1, SLC22A3, CD2AP, THRB, NPM1, RPL11, PRKCA, NFATC2IP, ST6GAL2,
BORCS5, CSGALNACT1, NSD1, FAR1, DENND5B, AATF, MED13L, SP3, ICE2, PPIB, CMIP, ATF6, ACLY, FOSL1, ZFYVE9, AGAP1, CHD1, WWOX, THSD7A, ACOT7, CTBP2, ADAM17, IMMP2L, CDS2, PLEKHG2,
WDR26, SLC4A7, ASXL1, DIP2B, YLPM1, ACBD6, ZBTB4, PTPRF, LRP1B, TASOR, MTUS1, RNF115, SYNE2, ALCAM, CCND1, STRBP, PRPF40A, TUT7, QSER1, CRADD, MRC2, BCAS3, DDX46, BLVRB, R3HDM2,
H3-3B, CYSTM1, HSPA9, COPE, MACF1, THSD4, EVA1C, RPRD2, DGKD, FRAS1, CDKAL1, SLC38A1, PDE7B, EIF2AK2, CENPF, EFNA5, ACYP2, RNF38, VPS54, NCOA3, TUBB, HECW1, ZNF609, CCM2, FBXW7,
PDE7A, DARS1, FBXO28, TOM1L1, GLG1, TNS3, ZSWIM6, TMOD3, ARHGAP17, RICTOR, SMAD2, SRGAP1, MTCL2, PRKD2, STXBP1, SLC6A6, GPAT3, BCL7A, PSD3, ZNF638, RORA, ADNP, NFAT5, TRPM7, ERC2,
PHKB, CCT4, PDE10A, CYP24A1, EPB41L1, TK1, IBTK, MPRIP, NFIA, PMS1, HSP90AA1, RAD21, BRIP1, SLC6A4, PCM1, MAP2K4, TBL1X, ATAD2, ZFAND3, RPS27A, POLR1A, DPY19L1, SNX29, PPP2R5E, YWHAG,
MCU, TMEM156, TEAD1, NUP160, EPS8, MAP3K20, GNB1, CACNA1D, TMSB4X, SUPT5H, CBX5, CLYBL, VEZT, VKORC1L1, TBC1D16, UBE2E2, PLEKHA6, RGS17, AP1G1, TCOF1, ARHGAP26, MAP1B, KIAA1958, TMCC1, WDFY1,
RC3H1, MPG, SLTM, TIMM50, RACK1, RERE, FAM13B, LIMCH1, TRIM27, GULP1, SQSTM1, THADA, PAK4, PLD5, CP, ETNK1, KIF13A, PRR11, CENPN, MTCH2, SREBF1, PPA2, EXOC2, NBAS, MLEC,
TBK1, FOCAD, VCP, INPP4B, VTA1, DCAF5, AP2B1, ARHGAP21, SEPTIN6, LATS2, ZNRF3, ASAP1, CDC42SE2, CDK17, TCERG1, NUP98, GSR, CPT1A, SNRNP200, CTDSPL2, PLCB1, ABCC1, ZC3H12C, BIRC6, NTRK3,
RALA, RBPJ, EIF4B, TTBK2, DYNC1LI1, AGO2, CPPED1, MAGI3, RPAP2, MYADM, OSBPL10, BMPR1A, CTNNA1, PACSIN2, ZNF33A, CREB3L2, DYNC1LI2, FOXK1, HOMER2, RHOBTB1, MACROH2A1, PLAUR, SPSB1, AKT3, PEMT,
TP63, CRTAC1, KIF13B, LDLRAD3, WWC1, SGCD, PARD3B, WWP2, URI1, MINK1, MTA3, BCR, RAP1B, DNAJC7, TRA2A, NRP1, HIBADH, LGR4, SBNO1, MTPN, UPF2, CLIP1, MYO1D, POU2F1, IGF1R,
PALLD, GPATCH8, NEK9, MTCL1, ELK4, SMARCA4, PTPRM, PDE8A, SIN3A, RHPN2, CCDC57, BAIAP2L1, FNDC3A, NIPSNAP2, HSP90B1, PTGR1, GNPDA1, OLA1, MGST1, LARGE1, RBFOX3, STK32B, UBAP2, AOPEP, SHANK2
